# LJP005 PC3 24H-mitoxantrone-3.33

Organism: Homo sapiens
Source: Enrichr library LINCS L1000 Chem Pert
Set type: genes differentially expressed after treatment with a drug or compound
Resource: https://clue.io/

Up-regulated or higher (170):
ACKR3, AGO3, AHR, ALDH1A2, AMOTL2, APOLD1, ARID5B, ARMCX1, ASS1, ATF3, BAMBI, BCHE, BNC2, BRD2, BSG, BTG3, CA11, CBR3, CBX4, CCL4, CCNE2, CD200, CD9, CDH11, CDKN1A,
CEMIP, CFB, CITED2, CLIC2, CLU, CMAHP, COL11A1, COL1A1, CPE, CREM, CST7, CXADR, CXCL13, CXCR4, DACH1, DAXX, DCN, DDX17, DHRS2, DLX2, DNAJB9, DPH2, EMX2, ENPEP, ENTPD1,
EPHX1, F13A1, FBXL12, FGF9, FOXO4, FUCA1, FZD7, GADD45B, GAGE3, GAS1, GBP1, GLA, GNL2, GPR37, GREM1, GTF2B, H1-2, H2AC25, H2BC12, H2BC12L, H2BC5, H2BC6, H2BC7, H2BC8, H3C10,
H4C8, HCK, HECA, HEXIM1, HLA-DQA1, HSP90B1, ID2, ID4, IDO1, IER5, IFITM1, IGFBP2, IGFBP5, IGHM, IL6, IRS2, JCAD, JUND, KCNE4, KCNJ2, LAMP1, LDB2, MAFF, MAGEA12, MAGEA3,
MAGEA6, MAN1A1, MCOLN1, MMP12, MMP19, MMP9, MOSPD1, MS4A4A, NAT1, NID2, NPTX2, NR4A2, NR4A3, OPN3, OSR2, PCP4, PDE10A, PDGFRL, PEG10, PEG3, PIK3R3, PLK2, PLN, PMAIP1, PPIB,
PPM1D, PRAF2, PRKAR1A, PRKCH, PRUNE2, PTGER4, PTN, RAP2A, RAP2C, RNASE1, RNF144A, ROBO1, RSL1D1, RSRP1, RYBP, S100A8, SCG5, SDC2, SELENOP, SERPINF1, SERPINI1, SFRP4, SLC38A2, SOD2, SPON2,
STON1, TENT5A, THBS1, THY1, TIMP3, TOX4, TPP1, TRD, TRIB2, TUFT1, TXNIP, TXNL4B, UBE3B, UBFD1, VEGFA, WASF1, WT1, YBX1, ZFPM2, ZNF331

Down-regulated or lower (116):
CCND1, PAPOLA, NME4, LTF, AKR1C3, FOSL1, CYP3A5, SACM1L, SPARC, CDCA4, KRT15, TCN1, TPD52, NEBL, ALDH1A3, MLPH, PSMG1, AHNAK2, FGFR4, TRIP13, PTPRN2, TM4SF1, LOXL1, AQP3, KCTD12,
CENPE, XPNPEP1, TBC1D4, AKR1C1, BIN1, MUC5AC, ITGA6, KCNN4, AMD1, OLFM4, AXL, SLC4A4, PSCA, PRSS3, TFF1, MT1F, FERMT1, QDPR, DKK3, ME1, GAL, FGFR3, NCOR2, RGS2, TFF2,
LDLR, MANSC1, KIF20A, ANXA3, AK1, SPDEF, MALL, ANXA7, SUMO3, CFD, STX1A, DAG1, RALGDS, STEAP3, GSTP1, MGLL, BHLHE40, EIF1AY, ECD, PODXL, PWP1, LDHB, S100A2, LYPLA1, DLGAP5,
CCNA2, PLBD1, DDX3Y, PIR, MAP3K5, NAE1, KDELR3, CLDN18, ANXA10, SORD, TSPAN8, IFI44L, CXCL14, TSEN2, ERO1A, ITPR3, KDM5D, RAC2, FSTL1, SPINK1, ANXA1, CFH, PLK1, TSPO, NES,
PDXK, HMGA1, PDS5A, AKR1B10, ALDH1A1, CDCA3, STEAP1, IRAK1, ANXA11, ARL5A, F3, AHNAK, SORL1, PYCR1, LTBP1, GOLM1
